# UTP3

Organism: Homo sapiens
Source: Harmonizome dataset CM4AI KOLF21J CRISPRi Gene Perturbation Atlas
Set type: gene perturbation
Association: gene-gene perturbation associations by differential expression of gene A following perturbation of gene B
Measurement: gene expression by RNA-seq

UTP3, small subunit (SSU) processome component, homolog (S. cerevisiae).  (NCBI Entrez Gene Database, 57050)

Increased expression (308):
MITF ACTG2 PABPC4L R3HCC1 SDCBP2 MAFF ZNF211 NPAP1 CFAP410 DCLK2 ZBTB45 RAB37 IER5 PYROXD2 FRMPD3 ATP6V1G2 PCDHB3 CLDND2 SPATA1 ISG20 VENTX ARRDC1 CDK2AP2 YY2 PATL2
SYT4 PAQR9 H4C16 ADRA2C PAH PARP10 CABP1 LITAF DCAF17 KLHL4 DHFR2 YY1 PTPRQ TMEM176B THAP9 OAS3 SULT4A1 DDX47 CYP2E1 ENPP4 ALDH4A1 CCDC110 ZBTB4 MYT1L C1orf56
CDH9 SLC26A6 CES2 HPCAL4 ERBB4 PKNOX2 CAMK1 HES4 SLC39A4 SLC5A10 GADL1 GNAT2 ARRDC3 FRRS1 GLIS1 KCNE1 CR1 MEIKIN KIF25 ZNF343 S100A2 TMEM121 SCAF4 TGFB2 SOX15
RUNDC3A UNC13D CASP8 GRXCR2 HEXIM2 BCS1L QRFPR UCP1 TMEM198 KCNJ3 SLC15A2 MEI1 GDNF HIPK4 SPMIP6 ARSL MINDY1 PDE4C BEND5 TPRA1 GPX2 FKBP3 ZNF527 CADM3 ZNF221
SEMA4G SLC2A7 SLC2A9 GIPR APOBEC3G NAA80 ATOSB DNAAF8 DNAAF19 PNMA6F CSP2 CIMAP3 NPIPB12 MARCHF4 H3C4 MUCL3 IHO1 CMKLR2 OR9H1 H4C9 TEKTIP1 AJM1 NTMT2 VAT1L DOK3
PGF SMIM10L2A ZNF773 HBQ1 INAFM1 AKR1E2 ZNF572 GGACT ZIC4 FAM178B CUL9 CHPF2 TNFRSF1B IRF6 CLDN1 PRRT1 PRRT3 C1QL2 MAP6D1 SPATC1 TBC1D9 HSD11B1L POU2F3 SOAT1 ZNF687
MPPED1 C5 ZNF862 CYP4V2 GMPR GJD3 OSCP1 PRR15 TFPI GNRH1 TMEM74B WFDC1 SCX POU6F1 HSD17B2 HSD17B1 COX6A2 LOC728743 SERP2 C2CD4C PCDHGA4 TMEM130 DENND1C P2RX1 NFKB2
TTC16 TMEM61 FAM222A GP1BB ARHGAP27 SRRM5 NIM1K SOWAHD IBA57 SHOX2 TTLL11 RGS11 GP6 AMIGO2 CST6 RAD51AP2 LETM2 EVA1A CFAP44 ILDR2 CHRNA6 NID2 ZNF490 BCL2L14 GNMT
FLRT1 CALY MAGEL2 SYNCRIP XRCC1 SHANK1 KCP ZNF837 BHLHA15 CFP ART3 B9D2 CDPF1 CHRNA4 CALR3 NEIL1 ITGB4 RIPPLY2 RWDD2A MLXIPL CD200R1 KBTBD4 SCUBE3 TSLIG3C PLD6
AGER HNMT RPRML CHST1 TTBK1 LRRC66 PITX3 NRG4 MAP4K1 VIPR2 C5orf47 NLRP5 KIF19 LPO ZNF395 TXK SOX30 RP1 NKPD1 MST1R PPP1R3A RDH16 MAFA SLC43A2 B3GNT4
IL2RB TRPC5OS ITGB1BP2 IDUA BRPF1 LOC105378220 EXOC8 CNDP1 FGF8 RNASE1 MAP3K3 PFKFB1 FLT4 PPP1R3D MEMO1 POU3F4 CACFD1 ONECUT1 LIMS2 AK9 PRAM1 AZIN2 IER5L LIG4 ZNF471
HSF5 CEACAM19 NBPF8 HHIP FAM53A WBP2NL RASEF LY6G5C ARGFX COL5A3 TMPRSS15 FRMPD2 NOS1 GLRA1 TMEM86B TNFRSF10C TRAPPC2B RBPMS2 LINGO1 CYSTM1 SIPA1L1 HSBP1 ZBTB26 PAWR RBPJ
LIPA SLC31A1 CHST7 SEC61G SSR4 KYAT3 TSPAN7 INTS6

Decreased expression (155):
CHAC1, PPARD, TTC38, ACSBG1, SARM1, ADM, CCSER1, GCAT, SRPX, DDX49, SSC4D, DYRK3, SELENOM, VPS28, PHLDA3, POLI, GSDME, AKTIP, RBMS2, ZNF577, GALNT8, ZSCAN21, ETV3, STPG1, FRS2,
ATL1, SETD1A, PDE1A, SLC16A13, TDRD7, SEMA6D, GFRA2, RDH12, NDUFA9, C16orf89, FBXO4, PNCK, PRTG, WLS, OLFM1, ATP9B, IQCE, IGLON5, IRAK3, BACE1, RGPD2, ZCCHC4, MSANTD7, TONSL, SLC1A4,
NOMO2, STX1A, TECR, TRPC5, CAPN5, PDE4B, CYRIA, SRPRA, RMC1, SMIM29, PAFAH2, PNPLA7, ZNF460, RETSAT, MYCBP, CTBS, RRAGB, CD47, PRKCG, CGREF1, UBXN6, PIK3AP1, BMI1, AMY2B, MTSS1,
PPM1H, FHIP1B, ARTN, CLMB, MTIF3, RIMS3, KIF6, ZFPL1, SYN1, SLC13A4, BTN2A1, PAMR1, SMAD9, GPC5, MATN4, SLC25A53, AS3MT, NEGR1, PRIM1, FKBP1B, TC2N, ADCY2, GLT8D1, C19orf18, TRAIP,
TSPYL2, NTN1, CHST10, GFM1, HERC6, MAPT, CDCA3, DOCK2, CMTM1, DDAH2, FEM1C, IDH3B, LRTM1, NOXRED1, NPW, DERL3, CHDH, NTNG1, PRDM15, IPPK, FST, SERPINF1, MMP9, C12orf60, UBE2C,
ZBTB37, ANK3, KCND2, RUFY1, MOAP1, UBE2F, DYNLT3, ANKRD30BL, XPA, NUDT14, GALNS, JRKL, MPZL3, EDEM1, C1orf198, ZNF583, B3GNT5, PPM1L, NT5M, OGA, RASSF4, LRRC49, CFAP36, TMEM266, LCTL,
UPF3B, KAZN, KDM5B, ZIC2, PARP2
